Organism: Homo sapiens
Source: Harmonizome dataset Tahoe Therapeutics Tahoe 100M Perturbation Atlas
Set type: drug perturbation
Association: gene-drug perturbation associations by differential expression of gene following drug perturbation
Measurement: gene expression by RNA-seq

Increased expression (100):
HSP90AB1, NTM, ADGRV1, SHROOM3, TSC22D2, HSP90AA1, UACA, RALGAPA1, CRISPLD1, TRPS1, HSPD1, SEMA3C, ZNF608, WDR43, EIF4G1, PRKAG2, FXR1, PHLPP1, LRPPRC, HNRNPU, EIF4G2, ATG5, CSE1L, ATAD2B, RAB8B,
RBM39, LAMC1, ARHGAP15, SRSF11, GOLGA4, ACSL3, CABLES1, BTAF1, FAT1, VMP1, TPM3, GASK1B, GPC4, SNRNP200, TOX, RHOH, MACF1, RPL3, SRSF3, BLTP1, DDX56, ANKRD33B, SEMA3D, VPS54, UBE3A,
THBS1, SAMD4A, SEMA3E, CPSF6, RFX7, GLO1, GLS2, UBP1, NBAS, ITGB1, CHORDC1, NF2, SCFD2, EPB41L5, ATAD2, ADAM9, RFC3, HIVEP2, NFIA, SMCHD1, WDFY3, NFAT5, TAF15, HNRNPA2B1, NUP153,
WDR26, CALCR, RAPGEF2, KPNA4, CELF2, FBXW2, SUPT5H, HSPA8, SYNCRIP, ZFPM2, PGAP1, MGA, CSNK1G3, DROSHA, IPO11, QKI, SUN3, SFPQ, PRKAA1, ANLN, COLEC11, MAGI3, SIRT1, SRSF7, DHX15

Decreased expression (100):
VIM, TMSB10, PTMA, HSP90B1, COL11A1, PCDH9, GAPDH, COL3A1, COL1A2, GNAS, PGK1, RPS16, PEG10, PHIP, HSPA5, TPT1, RPS8, WSB1, TOP2A, CTNNA2, ERBB4, CADM2, MDK, PCLO, HCN1,
ACTG1, RPL35A, B2M, ARL6IP1, PFN1, ENO1, P4HA1, H1-0, GPC3, MARCKS, NUCKS1, CDH10, ERO1A, MYL12B, GALNTL6, RPS6, RPL37A, RPL23, RPL31, AKAP12, NCAM2, BNIP3, RPLP1, EIF1, RPS21,
RPS19, KDM3A, KPNB1, CDH6, FTL, RPL36A, PRRC2C, RPL19, NR2F1, RPL37, IRF2BP2, RPS3, CNRIP1, RAD51B, RPL5, KHDRBS1, NIPBL, SPAG9, CAVIN1, SLC5A3, PNRC1, GSE1, OGA, CALR, SIPA1L3,
RAD21, KTN1, SNX6, EMP1, APOE, AHNAK, KMT2C, RPS13, MED13L, RPS27A, LDHA, NXN, NFKBIA, CKAP2, SCD, BRD4, NACA, RPLP2, RPL9, ROBO1, RPL34, BPTF, S100A9, HSPB1, S100A10

Gene set: Meloxicam_NCI-H661
Meloxicam perturbation in NCI-H661 cell line (Tahoe Therapeutics)
